Organism: Homo sapiens
Source: Enrichr library LINCS L1000 Chem Pert
Set type: genes differentially expressed after treatment with a drug or compound
Resource: https://clue.io/

Up-regulated or higher (121):
- ADCY2 (adenylate cyclase 2)
- HBS1L (HBS1 like translational GTPase)
- ZNF10 (zinc finger protein 10)
- RPA1 (replication protein A1)
- RREB1 (ras responsive element binding protein 1)
- TM4SF1 (transmembrane 4 L six family member 1)
- ITGA7 (integrin subunit alpha 7)
- PRX (periaxin)
- PTK2B (protein tyrosine kinase 2 beta)
- ATP1B1 (ATPase Na+/K+ transporting subunit beta 1)
- ADAMTS8 (ADAM metallopeptidase with thrombospondin type 1 motif 8)
- TMEM156 (transmembrane protein 156)
- COPS7A (COP9 signalosome subunit 7A)
- CNMD (chondromodulin)
- CCDC81 (coiled-coil domain containing 81)
- LSM14A (LSM14A mRNA processing body assembly factor)
- PPP1R14B (protein phosphatase 1 regulatory inhibitor subunit 14B)
- FAM120A (family with sequence similarity 120 member A)
- RFPL2 (ret finger protein like 2)
- MNAT1 (MNAT1 component of CDK activating kinase)
- REEP5 (receptor accessory protein 5)
- RPL18 (ribosomal protein L18)
- BRCA1 (BRCA1 DNA repair associated)
- SERPINB13 (serpin family B member 13)
- FAM131B (family with sequence similarity 131 member B)
- CRY2 (cryptochrome circadian regulator 2)
- HEMK1 (HemK methyltransferase 1, mitochondrial release factors N(5)-glutamine)
- TPI1 (triosephosphate isomerase 1)
- ADD3 (adducin 3)
- SRC (SRC proto-oncogene, non-receptor tyrosine kinase)
- RFX1 (regulatory factor X1)
- ZKSCAN5 (zinc finger with KRAB and SCAN domains 5)
- ALG8 (ALG8 alpha-1,3-glucosyltransferase)
- KBTBD11 (kelch repeat and BTB domain containing 11)
- XIST (X inactive specific transcript)
- NELFCD (negative elongation factor complex member C/D)
- SLC27A3 (solute carrier family 27 member 3)
- PRY (PTPN13 like Y-linked)
- ERC2-IT1 (ERC2 intronic transcript 1)
- IFNGR1 (interferon gamma receptor 1)
- MYDGF (myeloid derived growth factor)
- FBXO11 (F-box protein 11)
- SSTR3 (somatostatin receptor 3)
- GNL3L (G protein nucleolar 3 like)
- ANGEL2 (angel homolog 2)
- STX1A (syntaxin 1A)
- XK (X-linked Kx blood group antigen, Kell and VPS13A binding protein)
- AAK1 (AP2 associated kinase 1)
- PKLR (pyruvate kinase L/R)
- DGAT1 (diacylglycerol O-acyltransferase 1)
- PLXNA1 (plexin A1)
- EXOSC4 (exosome component 4)
- IGLV6-57 (immunoglobulin lambda variable 6-57)
- ZRSR2 (zinc finger CCCH-type, RNA binding motif and serine/arginine rich 2)
- ATP2B1 (ATPase plasma membrane Ca2+ transporting 1)
- KHDRBS3 (KH RNA binding domain containing, signal transduction associated 3)
- UBQLN2 (ubiquilin 2)
- PAX4 (paired box 4)
- ZP2 (zona pellucida glycoprotein 2)
- MAPRE3 (microtubule associated protein RP/EB family member 3)
- C5 (complement C5)
- JPT2 (Jupiter microtubule associated homolog 2)
- IKBKE (inhibitor of nuclear factor kappa B kinase subunit epsilon)
- TOMM70 (translocase of outer mitochondrial membrane 70)
- CUL4B (cullin 4B)
- AKAP13 (A-kinase anchoring protein 13)
- TOR1AIP1 (torsin 1A interacting protein 1)
- WASHC3 (WASH complex subunit 3)
- KAT7 (lysine acetyltransferase 7)
- B9D2 (B9 domain containing 2)
- REEP4 (receptor accessory protein 4)
- PPP1CC (protein phosphatase 1 catalytic subunit gamma)
- PROM1 (prominin 1)
- PTMA (prothymosin alpha)
- SNAP25 (synaptosome associated protein 25)
- BMP3 (bone morphogenetic protein 3)
- HSPA1L (heat shock protein family A (Hsp70) member 1 like)
- DNTTIP2 (deoxynucleotidyltransferase terminal interacting protein 2)
- CHD7 (chromodomain helicase DNA binding protein 7)
- NRF1 (nuclear respiratory factor 1)
- BRD3OS (BRD3 opposite strand)
- NPEPL1 (aminopeptidase like 1)
- CCDC25 (coiled-coil domain containing 25)
- FZD1 (frizzled class receptor 1)
- IL6ST (interleukin 6 cytokine family signal transducer)
- COMMD8 (COMM domain containing 8)
- ZNF839 (zinc finger protein 839)
- EEF1D (eukaryotic translation elongation factor 1 delta)
- POLR1HASP (POLR1H antisense, pseudogene)
- ZNF84 (zinc finger protein 84)
- EZH1 (enhancer of zeste 1 polycomb repressive complex 2 subunit)
- APOOL (apolipoprotein O like)
- MARS1 (methionyl-tRNA synthetase 1)
- SPINK2 (serine peptidase inhibitor Kazal type 2)
- ZNRF4 (zinc and ring finger 4)
- TIMELESS (timeless circadian regulator)
- DICER1 (dicer 1, ribonuclease III)
- EIF4B (eukaryotic translation initiation factor 4B)
- BTF3P11 (basic transcription factor 3 pseudogene 11)
- CPD (carboxypeptidase D)
- DMP1 (dentin matrix acidic phosphoprotein 1)
- ACOX3 (acyl-CoA oxidase 3, pristanoyl)
- RGS5 (regulator of G protein signaling 5)
- CCR9 (C-C motif chemokine receptor 9)
- ZNF362 (zinc finger protein 362)
- BTBD3 (BTB domain containing 3)
- CEP76 (centrosomal protein 76)
- AMPH (amphiphysin)
- HERC6 (HECT and RLD domain containing E3 ubiquitin protein ligase family member 6)
- PPFIBP1 (PPFIB scaffold protein 1)
- PLCE1 (phospholipase C epsilon 1)
- BCL10 (BCL10 immune signaling adaptor)
- RBM15B (RNA binding motif protein 15B)
- MAGI1 (membrane associated guanylate kinase, WW and PDZ domain containing 1)
- ADM (adrenomedullin)
- ALDH3A2 (aldehyde dehydrogenase 3 family member A2)
- PTPN22 (protein tyrosine phosphatase non-receptor type 22)
- BCKDK (branched chain keto acid dehydrogenase kinase)
- ADCYAP1 (adenylate cyclase activating polypeptide 1)
- ZPBP (zona pellucida binding protein)
- SMARCA4 (SWI/SNF related BAF chromatin remodeling complex subunit ATPase 4)

Down-regulated or lower (60):
CEACAM5, STAT5B, MICALL1, FBXO38, CCR1, CCDC40, IGF1R, CHKA, ITIH4, CEP97, CRB1, GHRHR, ARHGAP25, FASTKD5, DR1, CD164, ATF5, PRKCI, CASK, COPB2, FKBP4, DENR, ATXN7L1, NIBAN1, XBP1,
DLK2, CACNB1, NTRK2, ABCE1, FAM149B1, DCUN1D4, IL1R1, ZNF274, SUGCT, CHL1, SPAG7, HFE, AP1M2, FKBP14, RAB27A, ATP6V1F, CNTNAP1, SKIC2, ATP5MG, MYO1F, GTF2E1, ATP6V0A2, CLDN7, PSMG1, ALPL,
ASGR2, EPN1, OXCT1, PPIG, ATP11B, FMO2, CDX1, BBIP1, CREBBP, ECD

Gene set: CPC006 MDST8 6H-methylene blue-10.0
